Set: Tolerogenic Lymphocytes Erythrocyte-Targeted Antigen GSE98590 3
Species: Mus musculus
Database: Enrichr library RNAseq Automatic GEO Signatures Mouse
Study: GSE98590
Set type: genes differentially expressed between conditions of a GEO RNA-seq study

Up-regulated or higher (250):
2610318N02Rik Adap1 Alcam Anln Anxa2 Arhgap11a Arhgap19 Asf1b Aspm Ass1 Atad5 Rad54l Atxn1 Aurka Aurkb Bard1 BC035044 BC055324 Bcl2a1b Birc5 Brca1 Brca2 Brip1 Bub1 Bub1b
Capg Capn3 Casp3 Ccdc50 Ccna2 Ccnb1 Ccnb2 Ccne1 Ccnf Cd200 Cd22 Cd86 Cdc20 Cdc45 Cdc6 Cdca2 Cdca3 Cdca5 Cdca7 Cdca8 Cdk1 Cdk2 Cenpa Cenpe Cenpf
Cenph Cenpi Cenpl Cenpm Cenpn Cenpp Cep55 Chaf1a Chaf1b Chek1 Chst2 Chtf18 Cip2a Ckap2 Ckap2l Cks1b Cks2 Clspn Coro7 Crtam Csrp1 Dbf4 Dck Depdc1a Dera
Cit Dhfr Diaph3 Dlgap5 Dna2 Dsn1 Dtl Dut E2f1 E2f2 E2f7 E2f8 Ect2 Eme1 Endod1 Esco2 Espl1 Ezh2 Fancd2 Fanci Fbxo5 Fen1 Fhl2 Fignl1 Foxm1
Gen1 Gins2 Gm13237 Gmnn Gpr55 Gtse1 H2ax H2az1 Hat1 Hells Hjurp Hmgb2 Hmgb3 Hmgn2 Hmmr Hpf1 Ikzf2 Incenp Irag2 Irf4 Itgb1 Izumo1r Kif11 Kif14 Kif15
Kif18a Kif18b Kif20a Mpp1 Kif22 Kif23 Kif4 Kifc1 Knl1 Knstrn Kntc1 Kpna2 Lag3 Lgals1 Lig1 Litaf Lmnb1 Mad2l1 Mastl Mcm10 Mcm3 Mcm5 Mcm6 Mcm7 Melk
Mis18bp1 Mki67 Mms22l Ms4a4c Mtfr2 Mxd3 Myb Mybl2 Ncapd2 Ncapg Ncapg2 Ncaph Ndc80 Neil3 Nek2 Nrp1 Nsd2 Nsl1 Nsmaf Nuf2 Nusap1 Parpbp Pask Pclaf Pcna
Pdcd1 Phf19 Pimreg Plk1 Plk4 Plp2 Plxnc1 Pmf1 Poc1a Pola1 Pole Ppil1 Prc1 Prim1 Prim2 Prr11 Psat1 Psen2 Ptms Ptpn7 Tns1 Rad51ap1 Rbbp8 Rfc2 Rfc4
Rfc5 Rilpl2 Rnaseh2b Rrm1 Rrm2 Scd2 Selenoh Serpinb6b Sgo1 Sh3bgrl Shcbp1 Ska3 Slamf6 Slbp Slc43a3 Slc66a3 Smc2 Spag5 Spc24 Spc25 Spdl1 Stil Stk39 Stmn1 Syne3
Sypl1 Tacc3 Tcf19 Tedc1 Tfdp1 Ticrr Timeless Tk1 Tmem154 Tmpo Top2a Tpx2 Trim59 Trip13 Tspan32 Ttc39b Txn1 Tyms Ube2c Uhrf1 Wdhd1 Rad51 Zbtb32 Zdhhc2 Zwilch

Down-regulated or lower (250):
2900026A02Rik Abca1 Abcc1 Abhd15 Ccr9 Acss2 Actn2 Acvr1b Acvrl1 Adcy6 Afap1 Akt3 Amigo2 Apol7e App Arhgap35 Arhgap39 Arhgap5 Arhgef11 Arl4c Atg14 Atn1 Atp1b1 AW011738 Bach1
Bbc3 BC030336 BC048403 Bcl2 Bicral Brd10 Bst2 Btbd19 Btg1 Card6 Ccl5 Cd40lg Cd7 Cd72 Cdip1 Cercam Cnn3 Cnr2 Coro2a Crebbp Crebl2 Csnk1e Cx3cr1 Cyb561d1 Dcun1d3
Dennd3 Dennd4c Dnaja4 Dnajb2 Dstyk Dtx1 Dyrk2 Ears2 Eeig1 Ehd1 Elovl7 Enc1 Exosc6 F2rl1 Fam234a Fam241a Fbxo31 Filip1l Foxj2 Galnt10 Galnt6 Gbp2 Gbp7 Gid4 Gm11346
Gm12185 Gm15280 Gm45234 Gm7334 Gpr146 Gprasp1 Gvin4 Hdac4 Hdac5 Hid1 Hs3st3b1 Hs6st1 Idh2 Ifngr1 Ifngr2 Igfbp4 Ighd Il6ra Il7r Insr Ipo4 Itgae Itk Itpr1 Jaml
Kcna2 Kctd12 Kdm4b Kif1b Klf2 Klf3 Klhdc1 Klhl21 Klra9 Kmt2c Lgals3bp Lmo4 Lpar6 Lrp6 Lrrc24 Lrrc75b Macir Macrod1 Malt1 Maml3 Man2a2 Map3k14 Marveld1 Med13l Mideas
Mtss1 Mturn Mvb12b Mycbp2 Mylip Nacc2 Ncf1 Nedd4 Nr1d1 Nr1d2 Otud1 Pacs2 Padi2 Paqr7 Pced1b Pcmtd1 Pde2a Pde4d Pdlim4 Pea15a Peli1 Ggt1 Pik3ip1 Pja1 Plcxd2
Plekha1 Plekha6 Plekho1 Pltp Pmepa1 Pnpla7 Ppp1r13b Ppp1r3e Ppp3ca Pprc1 Prag1 Prf1 Pkd1 Prmt3 Prrt1 Ptk2 Rab20 Rab6b Rabac1 Ranbp6 Rara Rarg Rcn3 Resf1 Rflnb
Rgmb Rnaset2a Rnf122 Rnf130 Rora RP24-560O24.2 Rras2 Rreb1 S1pr1 S1pr5 Satb1 Scamp4 Sema4b Sema4f Sgms1 Sh3bp5 Ski Slc12a7 Slc16a10 Slc16a5 Slc25a23 Slc27a4 Slc38a12 Slc39a11 Slc49a4
Slco3a1 Smad1 Smad5 Smad7 Smarca2 Smurf1 Smurf2 Sorcs2 Spint2 Spop Spsb1 Stx2 Taf4b Tasor2 Tdrp Tent5a Tex264 Tfap4 Tgfbr3 Tgtp1 Tgtp2 Timp2 Tle1 Tlr12 Tmem184b
Tnfrsf22 Treml2 Trib2 Trim65 Trio Trmt61a Tsc22d1 Tsc22d3 Ttc28 Ttyh3 Tulp3 Txnip Usp36 Vat1 Vipr1 Vopp1 Vps37b Vsir Xkrx Zbtb4 Zfp318 Zfp652 Zfp777 Zfta Zswim6
